# LJP006 MCF7 24H-A443654-10

Organism: Homo sapiens
Source: Enrichr library LINCS L1000 Chem Pert
Set type: genes differentially expressed after treatment with a drug or compound
Resource: https://clue.io/

Up-regulated or higher (82):
- ADD3 (adducin 3)
- AKAP12 (A-kinase anchoring protein 12)
- ALDH1A3 (aldehyde dehydrogenase 1 family member A3)
- ANXA1 (annexin A1)
- ANXA10 (annexin A10)
- AQP1 (aquaporin 1 (Colton blood group))
- ARHGEF4 (Rho guanine nucleotide exchange factor 4)
- ASPH (aspartate beta-hydroxylase)
- AXL (AXL receptor tyrosine kinase)
- BCHE (butyrylcholinesterase)
- C1S (complement C1s)
- CAPG (capping actin protein, gelsolin like)
- CD200 (CD200 molecule)
- CDH3 (cadherin 3)
- CFI (complement factor I)
- CLEC2B (C-type lectin domain family 2 member B)
- CSRP2 (cysteine and glycine rich protein 2)
- DKK3 (dickkopf Wnt signaling pathway inhibitor 3)
- DMD (dystrophin)
- ECHDC2 (enoyl-CoA hydratase domain containing 2)
- EIF5A (eukaryotic translation initiation factor 5A)
- EMP1 (epithelial membrane protein 1)
- ENPP2 (ectonucleotide pyrophosphatase/phosphodiesterase 2)
- ETNPPL (ethanolamine-phosphate phospho-lyase)
- F2R (coagulation factor II thrombin receptor)
- F3 (coagulation factor III, tissue factor)
- FCGR1BP (Fc gamma receptor Ib, pseudogene)
- FEZ1 (fasciculation and elongation protein zeta 1)
- FHL1 (four and a half LIM domains 1)
- FRY (FRY microtubule binding protein)
- GNAI1 (G protein subunit alpha i1)
- GNG11 (G protein subunit gamma 11)
- HLA-B (major histocompatibility complex, class I, B)
- HLA-C (major histocompatibility complex, class I, C)
- HLA-E (major histocompatibility complex, class I, E)
- HLA-F (major histocompatibility complex, class I, F)
- HLA-G (major histocompatibility complex, class I, G)
- HPGD (15-hydroxyprostaglandin dehydrogenase)
- HSD11B1 (hydroxysteroid 11-beta dehydrogenase 1)
- ID4 (inhibitor of DNA binding 4)
- IFI16 (interferon gamma inducible protein 16)
- IFITM1 (interferon induced transmembrane protein 1)
- IGFBP7 (insulin like growth factor binding protein 7)
- IL6ST (interleukin 6 cytokine family signal transducer)
- ITGB2 (integrin subunit beta 2)
- KCNMA1 (potassium calcium-activated channel subfamily M alpha 1)
- LDHB (lactate dehydrogenase B)
- LYN (LYN proto-oncogene, Src family tyrosine kinase)
- MAOA (monoamine oxidase A)
- MAP4K4 (mitogen-activated protein kinase kinase kinase kinase 4)
- MPDZ (multiple PDZ domain crumbs cell polarity complex component)
- MSN (moesin)
- MT1E (metallothionein 1E)
- MXRA7 (matrix remodeling associated 7)
- NIBAN1 (niban apoptosis regulator 1)
- NRIP3 (nuclear receptor interacting protein 3)
- NRN1 (neuritin 1)
- PNMA2 (PNMA family member 2)
- PRKACB (protein kinase cAMP-activated catalytic subunit beta)
- PSMB8 (proteasome 20S subunit beta 8)
- PSMB9 (proteasome 20S subunit beta 9)
- PTGS1 (prostaglandin-endoperoxide synthase 1)
- PXDC1 (PX domain containing 1)
- RAC2 (Rac family small GTPase 2)
- RBL2 (RB transcriptional corepressor like 2)
- SCD5 (stearoyl-CoA desaturase 5)
- SLC1A3 (solute carrier family 1 member 3)
- SLC35G2 (solute carrier family 35 member G2)
- SLC4A4 (solute carrier family 4 member 4)
- SPARC (secreted protein acidic and cysteine rich)
- STK39 (serine/threonine kinase 39)
- SULF1 (sulfatase 1)
- SULT1A1 (sulfotransferase family 1A member 1)
- TFPI (tissue factor pathway inhibitor)
- TFPI2 (tissue factor pathway inhibitor 2)
- TGFB1I1 (transforming growth factor beta 1 induced transcript 1)
- TIMP3 (TIMP metallopeptidase inhibitor 3)
- TSPAN12 (tetraspanin 12)
- TSPAN7 (tetraspanin 7)
- TYROBP (transmembrane immune signaling adaptor TYROBP)
- VNN1 (vanin 1)
- WAC (WW domain containing adaptor with coiled-coil)

Down-regulated or lower (43):
ADO ALCAM ATP1B1 BAMBI BASP1 CCNB2 CD24 CD40 CDH1 CEBPB CLTC CSTF1 CYP1B1 DLK1 DNAJB1 GABRP GATA3 GREB1 HSPA8 HSPH1 JPT2 KLHL21 KRT14 KRT23 LXN
MAGED1 NET1 NPY1R NRIP1 PCM1 PCNA PNP PTP4A1 RAE1 SLC39A6 TFF1 TIMM9 TST TTN USP7 XBP1 ZFP36L2 ZNF217
